Gene list: Transcriptomics Livers Old Ouabain GSE122080 2
Species: Mus musculus
Database: Enrichr library RNAseq Automatic GEO Signatures Mouse
Study: GSE122080
Set type: genes differentially expressed between conditions of a GEO RNA-seq study

Up-regulated or higher (250):
Tpmt, Mtfr1, Plec, Sel1l, Ctsf, Suds3, Mecr, Cdk8, Hook1, Cep170b, Adgrf1, Mug7-ps, Lrig3, 2810459M11Rik, Sox12, Slc27a2, Tomm40, Sec61a1, Sort1, Cyp4a31, Kcnc3, H3c14, Dpy19l1, Cyp2c23, Spata2l,
Tcf24, Hhip, Lmf1, Stradb, Chmp7, Ccdc149, Dsp, 1700066M21Rik, Cyp2d9, Klhl2, Cpsf1, Arsa, Grtp1, Zfp750, Nudt7, Sptbn2, Hook2, Hyou1, Traf4, Ubr5, Pkdcc, Eif3b, Slc39a5, Gpc4, Nup210,
Cyp4f14, Fam193b, Trip4, Ppp1r13b, Srm, Cyp2d10, Cdh1, Susd4, Prok1, Cyp2f2, Nek6, Mlxipl, Cad, Rps4l, Lrpprc, Plxnb1, Tnrc18, Slco1a1, Srebf1, Slc25a23, Cyp2c54, Cldn12, Serpina3k, Ptprf, Ca14,
Acox1, Abca8a, Dcun1d4, Rtp3, Tram1, Sdf2l1, Carmil1, Hsd17b2, Serpinf1, Gopc, Nectin3, Ces3b, Ncor2, Foxa1, Chd3, Mink1, Usp24, Atg2a, Cyp2u1, Zfp467, Zdhhc5, Ces3a, Mup3, B4galt5, Asap3,
Keg1, Dhx29, Mug1, Agrn, Nbas, Dus1l, Cyp2c50, Mup20, Kdm5c, Txndc5, Atp13a1, Col27a1, Gpr146, Mybbp1a, Ociad2, Zfp280b, Atrn, Slc12a7, Pdilt, Pgcka1, Fam20c, Sec16a, Mrpl38, St3gal3, Rangap1,
Uso1, Col4a2, Xbp1, Tmem214, Pex26, Dnajb11, Cpox, Inmt, Pgam1, Srpra, Mmp15, Sema4g, Mctp2, Sympk, Tmem201, Ppib, Erp44, Acsm2, Usp4, Eif4g1, Adh4, Dvl1, C8b, Tmem150a, Klhdc7a,
Cib3, Dcaf5, Pcsk4, H2ac19, Naa60, Adck5, C8a, Pdia6, Inhbc, Ptgds, Bri3bp, Plekhg6, Ero1b, Myo1e, Prep, Dclk3, Zfhx2, Map2k4, Cyp2c40, Slc17a3, H13, Cobl, Hsd3b3, Ccdc30, Clec2h,
Slc25a17, Bend7, Grhpr, Fermt2, Timm29, Kyat1, Pgm3, AI661453, Gprc5c, Nectin2, Cdc42bpb, Ttyh2, Sel1l3, Uggt1, Tmem63b, Atp8b1, Hnf1b, Xylb, Nherf1, Usp10, Ergic2, Kdm5b, Serp1, Psme4, Ube2q2,
Hdlbp, Golm2, Dock8, Lrp3, Atrnl1, Rap2a, Vegfa, Rrbp1, Itih5, Nat8f1, Tars2, Rbbp4, Zhx3, Slc17a2, Snd1, Zfp707, Fgfr3, Hao1, Nrep, Lrig1, Bms1, Gapdhrt, Bcar1, Epha1, Pitpnb,
Dsc2, Gna12, Dipk2a, Grsf1, Whamm, Fn1, Ak2, Dnaja3, Dnajc3, Serpina1c, Syvn1, Hpgd, Cxadr, Il1rap, Hsd3b2, Prkd3, Egfr, Ovca2, Rtkn, Nars1, Ggcx, Vav2, Ugt2b1, Sh3bgrl2, Sh3d19

Down-regulated or lower (250):
Fxyd5, Rhob, Bcl2, Cdo1, Cybb, Zap70, Tlr13, Apoc2l, Map4k1, Cygb, Cxcr4, Nrp2, Prelid2, Gstm2, Itgb7, Lgals3, Cd36, Srgap3, Serpinb6a, Abcc4, Mrgprc2-ps, Cyp2c39, Lyz2, Fmnl1, Tmsb4x,
Napsa, Laptm5, Ms4a7, Ltb, Bcl2a1b, St3gal6, Tafa2, Kctd12, Shisa3, Smim24, Zfp820, Mical1, Epsti1, Emb, Cebpd, Mpeg1, Cytip, Clec12a, Hfe, Cmtm7, Coro1a, Noct, Acad9, Sla, Ccdc171,
Gmfg, Apbb1ip, H2-Aa, Atp8a1, Hpse, Gbp5, Milr1, Fabp7, Hycc1, Fcgr3, Zfp677, Selplg, Dkk3, Cd48, Anxa1, Phlda3, Ar, Igkc, Ifi27l2b, Sorl1, Zmat1, Ms4a6c, Slc43a3, Cd83, Ptprc,
Polr3gl, Gimap3, Gm13722, Bst1, Rassf2, Lilrb4b, Cd84, Cd300lf, Gm37102, Cyp4f18, Plau, Wls, Lsp1, Gpx3, Klc1, Crip1, Ccdc71l, Id1, Pkp3, Tcf21, Setbp1, Ppfia4, Plek, Cyp3a16, Rgs2,
Sult2a3, Cyp2g1, Sult2a1, Dock2, Atp11a, Itgax, Cd52, Nqo1, Lair1, Rgs1, Sult2a2, Ccdc3, Sp140, Cap2, Dusp6, Enpp1, Ighm, Far1, Zfp292, Meis3, Slamf6, Cdh19, Gpr35, Cxcl14, Sult1a1,
Pla2g7, Adamts5, Ggh, Casp1, Lilra5, Serinc3, H2-T27, Plekhb1, Sh3bgrl3, Cux2, Hnrnpa1, Mob3a, Tmsb10, Gnai2, Ear2, Prex1, Cd37, Cyp3a41b, Dynlt2b, Syk, Il18r1, Cd33, Arhgap30, AI607873, Ppp1r18,
Ctss, Lgals1, Ptpn22, Ly6e, Adcy1, Tasl2, Ifi204, Srgn, Myo1g, Rhoq, Ccl5, Ankrd44, Dcn, Adamdec1, Ggt5, Crispld2, Cd63, Clec4n, Plvap, Klrk1, Gng2, Cxcl16, Prob1, Oxct1, Gbp2,
Ms4a4d, Tnfaip8l2, Wdfy4, Fam180a, Trim30a, Otulinl, Bgn, AC125149.3, Cyp3a44, Slfn8, Acot9, Ehbp1l1, Rnase6, Ppp3cc, Gvin4, Klf2, Camk2d, Cyp3a63-ps, Clec7a, Cd74, Angpt1, Lbh, Lrtm1, Cyp2a4, Ubash3b,
RP23-281F13.1, Gstm4, Itgb2, Trem2, Tmem106a, Hsf2bp, Shisa5, Gm7609, Ro60, Cyp2c38, H2-Eb1, Dmrta1, Sat1, Pde1a, Grid1, Tcf4, Cyp3a41a, Rgs10, Pstpip1, Efemp1, Sp140l2, Vim, Rcan2, Celf2, Cyria,
Ccl2, Cx3cr1, Itga4, Abracl, H2-Ab1, Ptprcap, Mmp23, Mbnl2, A1bg, Csprs, Acp3, Dntt, Susd2, Hexb, Ccn2, Glipr2, Ptgis, Naip2, Nckap1l, Sdcbp, Plekho2, Arhgap15, Mustn1, Slamf9, Rasgrp1
